# CPC013 A549 24H-BRD-U37049823-10.0

Organism: Homo sapiens
Source: Enrichr library LINCS L1000 Chem Pert
Set type: genes differentially expressed after treatment with a drug or compound
Resource: https://clue.io/

Up-regulated or higher (81):
- ADCYAP1 (adenylate cyclase activating polypeptide 1)
- NIPSNAP1 (nipsnap homolog 1)
- FRS2 (fibroblast growth factor receptor substrate 2)
- CBLL1 (Cbl proto-oncogene like 1)
- PKP3 (plakophilin 3)
- MELK (maternal embryonic leucine zipper kinase)
- ABCA6 (ATP binding cassette subfamily A member 6)
- AOX1 (aldehyde oxidase 1)
- HSPA1L (heat shock protein family A (Hsp70) member 1 like)
- ASCL1 (achaete-scute family bHLH transcription factor 1)
- C5 (complement C5)
- CWH43 (cell wall biogenesis 43 C-terminal homolog)
- PPP1R17 (protein phosphatase 1 regulatory subunit 17)
- CNPPD1 (cyclin Pas1/PHO80 domain containing 1)
- FBXO24 (F-box protein 24)
- CYP4A11 (cytochrome P450 family 4 subfamily A member 11)
- GUCY1B2 (guanylate cyclase 1 soluble subunit beta 2 (pseudogene))
- IFNA2 (interferon alpha 2)
- ZKSCAN5 (zinc finger with KRAB and SCAN domains 5)
- NOP14-AS1 (NOP14 antisense RNA 1)
- DDX31 (DEAD-box helicase 31)
- BRD3OS (BRD3 opposite strand)
- ITGB5 (integrin subunit beta 5)
- USP14 (ubiquitin specific peptidase 14)
- SND1-IT1 (SND1 intronic transcript 1)
- PPM1H (protein phosphatase, Mg2+/Mn2+ dependent 1H)
- EPN2 (epsin 2)
- DNAJC6 (DnaJ heat shock protein family (Hsp40) member C6)
- PROS1 (protein S)
- TRMO (tRNA methyltransferase O)
- STK10 (serine/threonine kinase 10)
- DTL (denticleless E3 ubiquitin protein ligase adapter)
- CDC14A (cell division cycle 14A)
- L1CAM (L1 cell adhesion molecule)
- CFH (complement factor H)
- FZD9 (frizzled class receptor 9)
- AK2 (adenylate kinase 2)
- SLC25A46 (solute carrier family 25 member 46)
- HERC5 (HECT and RLD domain containing E3 ubiquitin protein ligase 5)
- MLNR (motilin receptor)
- NPM1 (nucleophosmin 1)
- ETF1 (eukaryotic translation termination factor 1)
- APOE (apolipoprotein E)
- CACNA1D (calcium voltage-gated channel subunit alpha1 D)
- NPAS2 (neuronal PAS domain protein 2)
- LINC00597 (long independently transcribed non-coding RNA 597)
- IFNGR1 (interferon gamma receptor 1)
- PPP2R5D (protein phosphatase 2 regulatory subunit B'delta)
- ANK1 (ankyrin 1)
- CYP2A7P1 (cytochrome P450 family 2 subfamily A member 7 pseudogene 1)
- FBXL12 (F-box and leucine rich repeat protein 12)
- CYP2E1 (cytochrome P450 family 2 subfamily E member 1)
- FHL1 (four and a half LIM domains 1)
- LSM14A (LSM14A mRNA processing body assembly factor)
- OLFML2B (olfactomedin like 2B)
- JAKMIP2 (janus kinase and microtubule interacting protein 2)
- CASP6 (caspase 6)
- FFAR2 (free fatty acid receptor 2)
- NMT1 (N-myristoyltransferase 1)
- PRCP (prolylcarboxypeptidase)
- BTF3P11 (basic transcription factor 3 pseudogene 11)
- AAK1 (AP2 associated kinase 1)
- CCL25 (C-C motif chemokine ligand 25)
- EHD2 (EH domain containing 2)
- ALDOB (aldolase, fructose-bisphosphate B)
- CARD8 (caspase recruitment domain family member 8)
- APOOL (apolipoprotein O like)
- NPRL3 (NPR3 like, GATOR1 complex subunit)
- KIF15 (kinesin family member 15)
- DSC2 (desmocollin 2)
- ACTL7A (actin like 7A)
- GUCY1B1 (guanylate cyclase 1 soluble subunit beta 1)
- EBNA1BP2 (EBNA1 binding protein 2)
- CEP164 (centrosomal protein 164)
- IGHM (immunoglobulin heavy constant mu)
- CAV2 (caveolin 2)
- ASCL3 (achaete-scute family bHLH transcription factor 3)
- CSN3 (casein kappa)
- ASPN (asporin)
- CALU (calumenin)
- PSMD10 (proteasome 26S subunit, non-ATPase 10)

Down-regulated or lower (88):
P2RY14, ARHGAP28, P2RY2, BCL6, FKBP4, CHD7, CLSTN1, CHRNA4, CD8A, RAB27A, GOLGA2, ESRRA, JMJD7, FAM149B1, GGTLC2, C1orf21, POP4, RBCK1, FOLH1, GMNN, GUK1, CA12, CCL18, IDE, GPX7,
GABPB1, POU3F2, TIMELESS, ECEL1, COPZ2, RC3H2, PIGB, FGFR4, FGFR1, ADH5, CD86, ADAM5, ADAM17, BCLAF1, IDH3A, C14orf93, ELAVL4, HCN2, BTD, CASP2, TANK, STAT5B, BCL2, ADCY2, PPP2R5A,
CADM4, CTAG2, ERAL1, BID, PLEKHH3, CDK10, PPP2R5B, ADAM3A, GUCY1A2, CES3, DUSP3, CHI3L1, CD8B, CCT5, SACK1E, CEP85, ADRB2, CBLB, ATP6V1D, DEGS1, MTCL1, XBP1, ATF4, TGFBR2, FLAD1,
MAPKAPK5, AURKA, SNX11, SATB1, TOR1A, SCAND1, CEP57, LAMA3, SHLD2, TP53BP2, TRAPPC3, TRAM2, HFE
